Organism: Homo sapiens
Source: Enrichr library LINCS L1000 Chem Pert
Set type: genes differentially expressed after treatment with a drug or compound
Resource: https://clue.io/

Up-regulated or higher (44):
- RNF167 (ring finger protein 167)
- FTSJ1 (FtsJ RNA 2'-O-methyltransferase 1)
- IGHMBP2 (immunoglobulin mu DNA binding protein 2)
- EXO5 (exonuclease 5)
- CDK1 (cyclin dependent kinase 1)
- EPHX2 (epoxide hydrolase 2)
- ATXN2L (ataxin 2 like)
- TJAP1 (tight junction associated protein 1)
- CD3E (CD3 epsilon subunit of T-cell receptor complex)
- UBR7 (ubiquitin protein ligase E3 component n-recognin 7)
- PTPRF (protein tyrosine phosphatase receptor type F)
- CAPZA2 (capping actin protein of muscle Z-line subunit alpha 2)
- POU3F2 (POU class 3 homeobox 2)
- IPO13 (importin 13)
- COPS8 (COP9 signalosome subunit 8)
- IGHM (immunoglobulin heavy constant mu)
- PCSK2 (proprotein convertase subtilisin/kexin type 2)
- CAPG (capping actin protein, gelsolin like)
- ITGB1BP1 (integrin subunit beta 1 binding protein 1)
- ADCYAP1 (adenylate cyclase activating polypeptide 1)
- FGFR3 (fibroblast growth factor receptor 3)
- YME1L1 (YME1 like 1 ATPase)
- GINS2 (GINS complex subunit 2)
- CYP1A2 (cytochrome P450 family 1 subfamily A member 2)
- APOOL (apolipoprotein O like)
- RBKS (ribokinase)
- PCBD1 (pterin-4 alpha-carbinolamine dehydratase 1)
- ENDOU (endonuclease, poly(U) specific)
- DENND3 (DENN domain containing 3)
- RBMX (RNA binding motif protein X-linked)
- ACOX1 (acyl-CoA oxidase 1)
- UBR5 (ubiquitin protein ligase E3 component n-recognin 5)
- APOE (apolipoprotein E)
- CROCCP3 (CROCC pseudogene 3)
- CHRM3 (cholinergic receptor muscarinic 3)
- RPAIN (RPA interacting protein)
- CYP2E1 (cytochrome P450 family 2 subfamily E member 1)
- CTNNAL1 (catenin alpha like 1)
- NRXN2 (neurexin 2)
- CAST (calpastatin)
- IER3 (immediate early response 3)
- SNX11 (sorting nexin 11)
- FLT1 (fms related receptor tyrosine kinase 1)
- PDK3 (pyruvate dehydrogenase kinase 3)

Down-regulated or lower (54):
- AKR1C1 (aldo-keto reductase family 1 member C1)
- AP1M2 (adaptor related protein complex 1 subunit mu 2)
- AP1S1 (adaptor related protein complex 1 subunit sigma 1)
- APRT (adenine phosphoribosyltransferase)
- ARHGAP35 (Rho GTPase activating protein 35)
- ASIC3 (acid sensing ion channel subunit 3)
- ASS1 (argininosuccinate synthase 1)
- ATP6V1D (ATPase H+ transporting V1 subunit D)
- ATP8A1 (ATPase phospholipid transporting 8A1)
- B9D2 (B9 domain containing 2)
- BEX4 (brain expressed X-linked 4)
- BTF3P11 (basic transcription factor 3 pseudogene 11)
- CCDC106 (coiled-coil domain containing 106)
- CCDC92 (coiled-coil domain containing 92)
- CLCN7 (Cl-/H+ antiporter 7)
- CLDN7 (claudin 7)
- CMPK1 (cytidine/uridine monophosphate kinase 1)
- COL8A1 (collagen type VIII alpha 1 chain)
- CPNE3 (copine 3)
- CTNND1 (catenin delta 1)
- DDIT4 (DNA damage inducible transcript 4)
- DHRS2 (dehydrogenase/reductase 2)
- DLEC1 (DLEC1 cilia and flagella associated protein)
- DPYD (dihydropyrimidine dehydrogenase)
- DSCR4 (Down syndrome critical region 4)
- DVL3 (dishevelled segment polarity protein 3)
- DYRK1B (dual specificity tyrosine phosphorylation regulated kinase 1B)
- EN1 (engrailed homeobox 1)
- EPHA7 (EPH receptor A7)
- ERBB2 (erb-b2 receptor tyrosine kinase 2)
- FAM117A (family with sequence similarity 117 member A)
- FGFR2 (fibroblast growth factor receptor 2)
- GULP1 (GULP PTB domain containing engulfment adaptor 1)
- HHEX (hematopoietically expressed homeobox)
- HLF (HLF transcription factor, PAR bZIP family member)
- IGL (immunoglobulin lambda locus)
- KLHL21 (kelch like family member 21)
- MFNG (MFNG O-fucosylpeptide 3-beta-N-acetylglucosaminyltransferase)
- NOS2 (nitric oxide synthase 2)
- PLXND1 (plexin D1)
- PRB1 (proline rich protein BstNI subfamily 1)
- PSMC6 (proteasome 26S subunit, ATPase 6)
- PTK2B (protein tyrosine kinase 2 beta)
- PTPRJ (protein tyrosine phosphatase receptor type J)
- PUM2 (pumilio RNA binding family member 2)
- PVRIG (PVR related immunoglobulin domain containing)
- RAE1 (ribonucleic acid export 1)
- REX1BD (required for excision 1-B domain containing)
- SIRT5 (sirtuin 5)
- TOR1A (torsin family 1 member A)
- ZNF783 (zinc finger protein 783)
- ZNF79 (zinc finger protein 79)
- ZNHIT2 (zinc finger HIT-type containing 2)
- ZNHIT6 (zinc finger HIT-type containing 6)

Gene set: CPC001 HA1E 24H-fr 139317-10.0
